SARS-CoV NSP16_Day7_None_GSE49263
Homo sapiens, Harmonizome dataset GEO Signatures of Differentially Expressed Genes for Viral Infections

Study: GSE49263
Link: http://www.ncbi.nlm.nih.gov/geo/query/acc.cgi?acc=GSE49263
Set type: virus perturbation
Association: gene-virus associations by differential expression of gene following viral infection
Measurement: gene expression by microarray

Increased expression (300):
MTPN, VCAN, SPCS1, MEMO1, VCAM1, XAF1, REST, NAV3, ZCRB1, DBX1, TUBB2A, DUSP19, IGF2R, SLC10A7, CAPZB, COL24A1, ATF7IP2, ADAM12, AGRN, LEAP2, COL16A1, CFB, LTO1, CD109, APIP,
ADAT2, SUGT1, RTP4, SFRP1, KNG1, GUSB, POMT1, MGAT4C, EFEMP2, GTF2F1, POLE3, IPO8, PARP3, SRD5A1, FMN1, DNAJC18, SLC39A11, RPL31, ESD, WASHC3, CXCL16, CFAP36, ABCB7, USP49, WDFY1,
CNPY4, CTPS1, GPNMB, RIGI, HDAC9, HECTD2, NAA50, MRPL40, TRIM25, SRGAP2, C18orf32, TFPI2, THOC7, CCDC34, DSC3, HINT1, LGALS3BP, CLEC5A, TYW1, MRO, PLK4, CALB1, IFNGR2, TOR1AIP2, C3,
C10orf120, SLC12A4, HEXB, CRCP, UMPS, PRR15, HDGF, SIAE, MAB21L3, GOSR2, ACTR10, FBXL18, GTSF1, NRCAM, ATF6, GZMH, PSMD13, MCM8, TEKTL1, PPP2R3C, COL5A2, DIAPH3, TMEM106A, VDAC2, MYT1L,
NCLN, XPNPEP1, NAGLU, TNPO1, CEP72, TTLL12, METAP1, DHX29, NDUFAB1, ADAR, RBM28, POLR2M, LILRB4, SLIRP, SFMBT1, LYPD1, LPAR1, CLEC7A, IRF9, ADGRE1, CTSS, GBP4, OAS2, LOC101929327, ERMP1,
TWF1, SNAP23, PSMA2, THUMPD3, ASH2L, LRIT2, HLA-A, PSME3IP1, TBC1D7, RNF121, DGKI, IFI44, SLPI, TMEM181, DERL2, TIMP1, MYL6, THOC5, SPARC, ECRG4, OAS1, LMAN1, LRRC4, SUMO1, NMT1,
SLC25A43, SPATS2L, PNMA8B, SNAP29, SRRM4, ALG8, UBE2K, RSRC1, CEACAM19, MAGT1, CSTB, GPR176, GLRX3, LAP3, LXN, SNX12, NIT2, SRXN1, SLC34A1, DUSP11, TARM1, TFEC, PRELID3B, PSMC1, HLA-E,
KPNA3, GNPTAB, HOXD3, PSMB1, IPO7, TRIM31, NHLRC3, SIGLEC9, DAB2, COLGALT1, NAIP, OR6B3, ORMDL2, AKIRIN1, HINT3, EFCAB3, OAS3, L3MBTL3, MRPL13, TREM2, LGMN, NUP43, EDA2R, ANGPTL3, SCARB2,
WDR41, KRTAP7-1, RAB31, FPR2, MRGPRX1, CCNG1, ORMDL1, CDK7, RAD54B, APOL2, GOLM1, USP45, PAK5, PLBD2, HLA-F, PROCR, ERGIC2, RBM4, MRPL11, GALM, SLC23A3, DNA2, USP18, MRPL54, ST7,
CLEC4A, RPP30, FSAF1, CAPN6, C6orf89, DESI2, HDHD3, GPR85, AUH, REEP2, RPS27L, CRX, FCGR1A, ASCL4, SMC6, COL6A3, GTF3C4, ADAM10, AKR1B10, SLC30A6, SERINC2, HAX1, TMEM126A, FAM135B, ITGB6,
TMEM126B, SYNC, GOLT1B, C2CD4C, POGLUT2, ZWINT, ACER1, NCBP2, H4C16, AP1S1, DDX60, NACC1, LGR5, PAPOLA, PARP14, AIMP2, MAN2A1, TRIM37, PTPN11, MED7, RAG2, COG4, PRIM2, MFSD1, GANAB,
ATL3, CTSH, CHEK2, TGFBI, COL9A3, RAB3GAP2, HNRNPC, MRPL32, GLB1, IER3IP1, BLTP2, FAP, EIF1AX, MRPL35, PPIA, GCA, EEF1G, IRF7, DKK2, DERL1, GLA, GNG12, SPATA3, CREM, RPL14

Decreased expression (300):
PLXDC1, FAM131C, ANGPT2, SON, DDX47, FOXO1, GOLGA2, ANKZF1, FRAT1, PREB, COL20A1, RABGGTA, FAM241A, ZSWIM3, LOC730159, CYP3A5, TTI2, GORASP2, ZNF516, NXF1, MIER3, ASF1A, OR2T1, WDTC1, IGSF1,
NT5DC1, RGL1, BPTF, CCDC85B, ASL, FERMT2, MAP2K6, WAC, TMEM150B, RSAD1, CPSF7, ACSS1, MYH3, PCIF1, ZFTRAF1, KLHL21, CABP2, ATN1, TRPM5, MTMR3, APPBP2, GPBP1L1, LSAMP, STK16, SETD1A,
DPP6, CPB2, CLK4, TMCC3, GPS2, FAM53A, RNF167, KDM6B, MARK3, NFIC, CAMK2D, ZNF613, ZNF784, DEXI, ATP2A2, ZSCAN18, OLFM2, SP3, JAK1, MED13L, SDHA, HSF4, ZNF592, RPL10, ZYG11B,
RNF145, RBM18, TBC1D17, DLC1, PABPN1, SRCAP, THEM5, EMC6, SH3RF1, RYR2, UNKL, CBLN3, LTBP4, CFAP251, ING3, ADRB1, CAB39L, ZSCAN12, NDST2, ARMC8, TXNRD3, FGFR2, SCN9A, FECH, ZNF263,
PATZ1, ANAPC16, OLAH, AKAP7, DSG3, FABP12, UBA5, BRS3, HYAL3, EXOSC7, RPS29, HOXA1, PPP1R16B, CRTC2, PRRC2B, C19orf44, HABP2, NHLRC2, GLYR1, ADCY1, LHCGR, PIGV, MTMR14, TMEM135, TNXB,
TCIM, UBE2Q2, ME3, ELAVL4, YTHDC1, STAT6, PURA, ZNF565, ANKRD6, NALCN, C5orf34, ADRA2C, LOC100505478, VPREB3, ENPP3, TMEM163, FNBP4, CD209, WDR6, CNNM3, PLIN3, HGS, ABHD18, SPPL3, SNX33,
GARIN5B, TMEM94, IQSEC1, ARHGEF37, PRPF8, ELMOD3, HIPK2, PCDH18, SLC18A1, USF2, NYX, PDLIM1, NCOR2, C16orf90, PCDH12, PPP2R5E, C9orf152, UBE2V2, CPSF3, VPS33B, TCP11L2, TRPT1, OPN4, RLBP1, FXYD7,
GATAD2B, HEXIM1, FAM43A, TMEM121B, CHST9, ZNF18, EPHA7, RTN4RL1, RPL3, TLN1, C12orf71, GTF2IRD1, AGRP, ZC3H10, FNDC11, FAM178B, TRIM2, FAU, ELAVL2, MESP1, NFRKB, CYP11A1, NOTCH2, SYBU, USP8,
TRMU, RASSF10, TGM4, NIPAL1, SOWAHC, RPL37, CLK2, SSBP3, TMEM200A, ZNF618, KLHL12, NHSL1, KSR2, FBXO9, KCTD14, BAG4, CDK11A, ASGR1, FOXP4, ATP8A2, RXRB, EDAR, TRIM28, NTNG2, SESN1,
MEI4, GGT7, MS4A3, NEK7, ANK3, ALKBH5, CSNK2A2, RALBP1, TAFAZZIN, SULT2A1, ETS2, TP53RK, SLC39A9, GLCCI1, RING1, PHETA1, SLC24A2, EDN1, CDK12, KIAA0040, PDE11A, HOXA3, L3HYPDH, E4F1, LDLR,
SRSF4, TMEM132B, JUND, TGFB1I1, SUDS3, IRGC, PURB, DIABLO, ZYX, SLC16A2, RPL5, BSDC1, GCHFR, FRMD5, VPS52, SOWAHD, POU6F1, PGPEP1L, SLC22A17, OPRL1, ETV5, KIDINS220, C5orf47, PAQR8, TMEM178A,
SV2B, TRIM62, SF3B2, FIZ1, PDCL, AASS, IFT140, ALB, GJB6, TWNK, CTNND2, RNF187, HDAC11, CAMKK1, NR1D1, EDC3, KCNG3, PIK3C3, MATCAP1, CSE1L, TOM1L2, ARRDC1, TRMT11, KCNJ3, GLE1
